Bisbenzimide
Homo sapiens, Enrichr library LINCS L1000 Chem Pert Consensus Sigs

Set type: genes differentially expressed after treatment with a drug or compound
Resource: https://maayanlab.cloud/sigcom-lincs/#/Download

Up-regulated or higher (247):
FOXF2 NHERF1 ALAS2 CDKN1C LRRC15 FBLN5 MMP11 DKK3 KRT6B SLC22A5 ZNF264 GPX3 KRT19 SUPV3L1 IRF8 WSB2 SPINT1 HLA-DQA1 FASTKD5 IFI6 PDE4A FOLR1 PTCH1 RRAS2 BTG2
CHCHD7 LTBP4 KIF1A OPTN SST THBS2 FMO1 TMEM9B ARL6IP5 HSPA12A KRT13 PDLIM2 TMOD1 GABBR1 ADAMTS1 MAMLD1 CD9 EML3 F3 CERS2 CFB ICAM1 CXCL12 ARHGAP29 ARPC1B
AHSP FGA CCN2 EGFL6 WFDC2 CDH1 IRF1 EMP3 CHST12 MFAP2 ALB BEX4 HBD TMEM176B PRAME GLRX SLC11A2 TNFSF10 CPS1 IGF2BP3 SELENOT APLP2 TMEM158 EXOSC4 TSPAN9
PECR GC NEFH PRDX2 TIMELESS DDX60 DUSP1 HBB SPOCK2 FXYD2 HOXB6 ID1 DSP NID2 ZNF586 CCL5 AMBP MPC2 SCPEP1 ECHDC3 COL10A1 RBP1 CD44 ADIPOR1 ATF3
SDS METRN FAM171A1 CXCL10 INHBA GADD45B CA2 APOA2 MXRA5 PITX1 MSLN FOSB UBE2N IFIT3 SERINC5 SLPI TMEM45A SORBS3 SIDT2 PRKAR2B CDC37 GCH1 C3 L1CAM TCIM
SCD5 PRSS21 GPX1 CD81 DTL FGL2 ATP6V0E2 FGFR3 MGAT2 FZD2 CYBA APMAP GZMA ATP1B3 VIM KRT17 ASPN MSN S100A7 NTM GAL ITIH2 TRIM22 EIF5A SYNGR3
TMT1A HSPB8 YPEL5 RCAN1 CTNNB1 LBP MLF2 LAMP1 IL32 APOC2 SNX10 COCH VCAN FGB NDRG4 AQP3 UBE3B CCN1 TFRC ACAA1 IDH1 COL9A2 CAPG OSBPL3 PERP
CDH6 NPTN F2R C4BPA LHFPL6 ZMAT3 GMPR CCL2 SPON1 DCN SLC35A2 TMC6 EGR2 ITGB7 P3H2 TMSB15A CAND1 RNH1 FKBP1B GNB2 NDRG1 HMGCS2 SERPINE2 ABHD17A ADCY7
TM9SF3 NOX4 TGM2 GRIA2 MICB PLA2G15 DEGS1 CYCS PLD3 PGAM1 MPDU1 EMP1 FIS1 AEBP1 GBP1 CPA4 RRP8 CDC50A SOX11 GUK1 LEF1 TM2D1 TACSTD2 PHLDA2 GNPTAB
TGFA AHSG FGG PLCL1 PRSS8 PIEZO1 SFRP1 PIN1 PDZK1 ZNF587 AGT CSRP2 MATK GSDME COLEC12 SNCA NT5DC2 PLXNC1 VTN EFNA1 NELL2 NNMT

Down-regulated or lower (247):
EPS8 FXR1 NCOA2 SLC12A2 HPGD LARP1 JADE1 PAK1 CACNB2 CES1 RNASE1 USP10 EPB41L4B ARHGAP32 PDGFD ZDHHC6 MYH11 CXCL6 CLCA1 RB1CC1 KYNU DRG1 CBX6 NUP50 SPINK4
XYLT1 SIRT3 VSIG4 SLC7A11 LTN1 USP22 ARL4A TPM2 INAVA UBR5 DNAAF2 PTX3 CDCA4 BCL6 AKR1C3 CEP57 DUOX2 LRRC8B MS4A3 RBPJ SNRPG STEAP1 SASH1 MMP9 TMC5
MUC2 CHN2 CKS2 SMAD3 JMJD6 GCLC MET TOX3 ITGB3BP TBL1XR1 DCLK1 PPP2R5E KRT20 DACH1 AKR1C1 KLF9 OLFML2B SCRG1 ENPP2 CHST1 DLG5 MGAM IL1R1 DEPTOR TACC3
FNDC3B ZFAND5 MNT ADIRF MRTFB FBXO11 GPNMB SPRED2 CDC20 PIK3C2B CNOT4 DNMT3B ASPH DEFA6 ECPAS HNMT RPA3 GCNT3 RGS13 FCGBP SLC2A5 DEPDC1 SELENOP HMBOX1 SCYL3
TPBG MUC4 ADGRG2 IGF1R PLAAT3 PRTN3 NRIP1 BARD1 PTPRZ1 PLK1 VASH2 EMX2 CXCL5 TMEM135 ZMYND8 WAC CHIC2 ACP6 AKR1B10 RSL1D1 HMOX1 TRIB3 RAB13 MYO5C CTSG
C2CD5 ZHX2 ITGA6 SPARCL1 FAR2 PFN2 ADORA2B CRABP1 ZBTB38 ATP9A EFHC1 INSR ZCCHC14 CPB1 CEACAM5 SNX7 CXCL3 PITPNB NPTX2 C1QB REG3A GAREM1 AKR1C2 POPDC3 MNS1
KLF5 DEFA5 CADPS2 RBBP8 MERTK IFT74 CSF2RB GBP2 TM4SF20 SPINK1 ZBTB16 GCLM G3BP1 CHGB F13A1 OSER1 FAM114A1 NAV2 RCN1 CRK ZNF706 DHRS9 ABCC3 TSC22D3 FOXJ3
TBX3 CXCL13 MLPH FAM13A PATZ1 TXNRD1 LMO3 DKK1 RAB23 METTL18 VEGFA PCP4 FERMT1 THBS4 TIMM22 SRC SYNM INHBB LPP PIP NRCAM AURKA CCDC86 CD14 TGFBR3
ACTN1 CCDC69 SLC26A3 CEACAM6 LCN2 CD163 DMBT1 STAB1 VWF TFF3 MID1 TENT4A IL1R2 GPX2 PTGFR UTP14A CDKN3 ACTG2 CCNA2 TCN1 REG1B CLK4 NAT1 FOXG1 RGS17
NCF4 CNOT7 BTG1 APOBEC3B EIF3D CPA3 CAV1 CLPX MYBPC1 OLFM4 B9D1 TENT5A POLI ZZZ3 CEACAM8 SI HAUS3 RREB1 IDS BIK GNA11 UAP1
